Organism: Homo sapiens
Source: Enrichr library LINCS L1000 Chem Pert
Set type: genes differentially expressed after treatment with a drug or compound
Resource: https://clue.io/

Up-regulated or higher (33):
- GLP2R (glucagon like peptide 2 receptor)
- BRCA2 (BRCA2 DNA repair associated)
- ADCY2 (adenylate cyclase 2)
- ZNF862 (zinc finger protein 862)
- CD6 (CD6 molecule)
- ZNF91 (zinc finger protein 91)
- C5 (complement C5)
- MNAT1 (MNAT1 component of CDK activating kinase)
- APOC4 (apolipoprotein C4)
- C2CD5 (C2 calcium dependent domain containing 5)
- CIB2 (calcium and integrin binding family member 2)
- ASRGL1 (asparaginase and isoaspartyl peptidase 1)
- CDH3 (cadherin 3)
- ATP6V1D (ATPase H+ transporting V1 subunit D)
- ASGR2 (asialoglycoprotein receptor 2)
- PROS1 (protein S)
- AFF1 (ALF transcription elongation factor 1)
- MAIP1 (matrix AAA peptidase interacting protein 1)
- CEBPE (CCAAT enhancer binding protein epsilon)
- TRIM13 (tripartite motif containing 13)
- PPP1R14B (protein phosphatase 1 regulatory inhibitor subunit 14B)
- GARRE1 (granule associated Rac and RHOG effector 1)
- ZNF83 (zinc finger protein 83)
- ZNF821 (zinc finger protein 821)
- HEMK1 (HemK methyltransferase 1, mitochondrial release factors N(5)-glutamine)
- KRIT1 (KRIT1 ankyrin repeat containing)
- CASP10 (caspase 10)
- ABCA5 (ATP binding cassette subfamily A member 5)
- ARHGAP35 (Rho GTPase activating protein 35)
- NOP14-AS1 (NOP14 antisense RNA 1)
- PPP2R5A (protein phosphatase 2 regulatory subunit B'alpha)
- RAB27A (RAB27A, member RAS oncogene family)
- SNCA (synuclein alpha)

Down-regulated or lower (27):
- ADCY3 (adenylate cyclase 3)
- ANKRA2 (ankyrin repeat family A member 2)
- ANO1 (anoctamin 1)
- ANO2 (anoctamin 2)
- API5 (apoptosis inhibitor 5)
- CCND3 (cyclin D3)
- CD24 (CD24 molecule)
- CD8B (CD8 subunit beta)
- CDC42 (cell division cycle 42)
- CPNE6 (copine 6)
- DAP (death associated protein)
- DUSP7 (dual specificity phosphatase 7)
- ENTPD6 (ectonucleoside triphosphate diphosphohydrolase 6)
- HFE (homeostatic iron regulator)
- INHBA (inhibin subunit beta A)
- KRT19P2 (keratin 19 pseudogene 2)
- LHX1 (LIM homeobox 1)
- LPCAT4 (lysophosphatidylcholine acyltransferase 4)
- LYRM1 (LYR motif containing 1)
- NTRK2 (neurotrophic receptor tyrosine kinase 2)
- PRKCI (protein kinase C iota)
- PTPN21 (protein tyrosine phosphatase non-receptor type 21)
- SEC61A2 (SEC61 translocon subunit alpha 2)
- SNTB2 (syntrophin beta 2)
- SPR (sepiapterin reductase)
- TMEM109 (transmembrane protein 109)
- ZXDB (zinc finger X-linked duplicated B)

Gene list: CPC007 A549 6H-jas07 003-10.0
